Organism: Mus musculus
Source: Enrichr library RNAseq Automatic GEO Signatures Mouse
Set type: genes differentially expressed between conditions of a GEO RNA-seq study

Up-regulated or higher (250):
Vrk2, Chrdl1, Spats2l, Endou, Rp2, Plac1, Tpm4, Kl, Klk9, Clp1, Snip1, Kcnk7, Ogt, Srpx, Zfp623, Eif5a2, Fam171a1, Ly6a, Nedd4, Drc2, Eif1a, Rgs7, Trap1a, Dars2, Or52ae7,
Nanp, Ell3, Hhex, Repin1, Raet1e, 8030474K03Rik, Tmco5b, Tox3, Ankrd45, Syde2, Gm5798, Pbk, B3gnt5, Epha4, Cdc5l, Gm9732, Zfp87, Arrdc3, Acin1, Kmt2a, Rin2, Mad2l1bp, Ptgds, Abtb2, Nfe2l2,
Nipa2, Cldn15, Shisa2, Phf11d, Trim35, Camk1g, Gabrg3, Mpdu1, Cyp26a1, Npr1, Retreg1, Skor1, Pnp, Pygo1, B3gnt7, Rgs7bp, Lin9, Hoxb2, Chchd4, Kcnd3, Cd209d, Polr1c, G2e3, Notch2, Them4,
Ddx20, Ism1, Lysmd3, Inip, Mdp1, Lnpk, Xlr3c, Slc10a4, Ppat, Zfp42, Hormad1, Gnpda1, Aqp12, Arhgap24, Galnt13, Zbtb38, Phlda2, Elmod1, Gramd2a, Stard4, Glmp, Tbc1d30, AW549877, Snrpb, Ocln,
Sgpp1, Slc25a20, Cenpt, Chac1, Abhd10, Zik1, Lipo3, Nfkbiz, Yes1, Majin, Wbp4, Tktl2, Simc1, Bhlhe40, Ifit1bl1, Cox8c, Zscan5b, Sft2d2, Acvr2a, Otud6b, Gpr143, Spdya, Lonrf2, Efna1, Nif3l1,
Inpp1, H2-Aa, Ascl1, Ctsf, Cbx8, Nr3c1, Spg21, Ap3b2, Cttnbp2, Abt1, Slc26a2, Syap1, Zfp800, Card9, Zbtb43, Stambpl1, Dppa4, Rhox2h, Gm14576, Gstt3, Trpv5, Tceal8, Hace1, Osgin2, Tmem17,
Gm5622, Hspb1, Gtf3c4, Ovol1, Phf11b, Bsn, Pwwp4c, Prpf4, Tuba1a, Zfp772, 1700123O20Rik, Lgals1, Zbtb1, Arid3c, Tdg, Zfp868, Prl2a1, Efhd1, Fggy, Ankrd37, Dnajb9, Tsr1, Sult3a1, Rtn1, Grxcr2,
Erbin, Inka1, Pld4, Vmn2r-ps41, Sdc4, Corin, Tmx1, Rhox2a, Haus7, Il1r1, Agtrap, Plin2, Igfbp6, Snap25, Rap2c, Trim6, Cxxc5, Zfp275, B3gnt2, Tlcd3a, Slc44a5, Atp5mc3, Ggnbp2, Sohlh2, Cep43,
Dynlrb2, Myzap, Mrpl43, Akr1c19, Zfp993, Rhebl1, Gm5493, Bmerb1, Nfam1, Apom, Ly6g6e, Sdc2, Calhm6, Tlcd5, Rhox2g, Grpel2, Phax, Cdcp1, Nck1, Psmd7, Dusp6, Rhox2c, Hoxd13, Trav6-3, Prrg3,
Hoxa10, Nmnat3, Cyp4a12a, A430005L14Rik, Zfp105, Slc17a5, Cyb5r1, Dnmt3c, Srsf7, Nr2e3, Mterf2, Sertad1, Coro6, Hdx, Fbxo25, Ninl, Casd1, Dnaaf2, Tbpl1, Tmem213, Creb3, Rab28, Traf6, Rad52, Ccdc32

Down-regulated or lower (250):
Kdm5d, Txndc2, Lsmem1, Vamp1, Ehf, Clec4g, Fam228b, Timd4, Ostf1, Slamf1, Ttc39a, Fbxl22, Auts2, Dhx57, Il1rap, Wdr53, Gprasp3, Scn8a, Olfml1, Hexd, Ttc4, Tmem74, Eps8l3, Zfp696, Me3,
Slamf6, Gm9531, Cth, Ceacam2, Ighv1-43, Acaca, Zbtb32, A630073D07Rik, Gm10033, Rora, Pcdh9, Obox7, Hddc3, Map3k5, Sec22a, Etfdh, Or13p9-ps1, Plpp6, Or6d14, Vwf, Gm1587, Vwc2l, Myocos, Susd3, Trav13d-3,
Eif4e3, Tspyl4, Umodl1, Lipt1, Wasf2, Mdm4, Hormad2, Tspyl1, Sh3bp4, Gm8609, Suv39h1, Trim15, Pde1a, Mx1, Btf3-ps11, Dnajc30, Sspn, Foxn3, Rnf32, Npffr2, Ppm1l, Tesl2, Tnfrsf21, Nlrc4, Rictor,
Gm9114, Gm11853, Nectin3, Iqcf5, Evi2b, Wfdc3, Or1ab2, Rps18-ps5, Bdkrb1, Prokr2, Spata31d1d, Gm7340, Usp29, Atxn1, Dipk1a, Kalrn, Crb1, Gm32983, Qrfprl, Gm21244, Nanos2, Pik3c2g, Gckr, Casp8, Htr5a,
Lrrtm3, Acer3, Tacc1, Clip4, Gm6211, Ighg2b, Gspt2, Upp1, AC123873.3, Ceacam10, Knstrn, Katnal2, Gm6366, Trpc4, C130073F10Rik, Sephs2, Gypc, Nopchap1, Rnf24, Elof1, Fbxw4, Duxf4, Or8b4, Tgm4, Shc2,
Gm5177, Ttc6, Ptges3l, Cecr2, Ncbp2as2, Faxc, Hsd17b4, Gm8668, Lamb2, Iqck, Cdc42bpa, Tex14, Cyp19a1, Nyap2, Cyp2c53-ps, Pramel52-ps, Zfp970, Akap19, Il17b, Psmg1, Virma, Sh3gl2, BC147527, Rph3al, Usp13,
Cdh8, Myh2, Acte1, Frmd4a, Wdr5b, Dnah11, Fnbp4, Myh11, Intu, Ccdc110, Lyplal1, Gm11197, Imp3, Gm5147, Gm2076, Fbxw16, Ubn2, Popdc2, Enpp2, Esrrb, Mterf1b, Rhd, Pcnx4, Iglc2, RP24-96C7.7,
Gm4791, Wdr20, Dppa1, Nav2, Slc26a3, 2310003L06Rik, Ubl3, 1700025G04Rik, Pigyl, Gm6578, Zfp322a, Tac2, Mas1, Dlat, Pcdhb17, Lratd1, Gbp7, Sestd1, Egflam, Lepr, Gnat2, Gm10364, Fam124b, Lcp1, Gm18757,
Fam47e, Rras2, Gm5708, Rbm19, Gm21358, Ctnnal1, Nhej1, Cela1, Zfp950, Usp27x, Cfap53, Dnase1l3, Pin1rt1, H2ac1, Ube2q2l, Gm29791, Tnip3, Elp6, Bnip5, Ago2, Opalin, Zfp932, Slc25a13, Tubd1, Rell1,
Ube2frt, Gm10689, Kdm1b, A130051J06Rik, Gm5049, Chml, Lrrc49, Zfp182, 3110053B16Rik, Tmem245, Ppp1r3d, Trav13-3, Saysd1, Zfp108, Lgalsl2, Lyn, Hsd17b13, Cenpm, Themis, Gm9403, Krt12, Gm973, Ccdc3, Kmt2d, Dcaf17

Gene set: Transcriptome Control Kiaa1429Zp3Cko Samples GSE129714 1
Study: GSE129714
